Gene list: A549 MLN8054 10UM 24H
Species: Homo sapiens
Database: Enrichr library Sciplex Drug Perturbation Signatures 2025
Set type: genes differentially expressed after treatment with a drug or compound
Resource: https://jaspar.elixir.no/

Up-regulated or higher (499):
PCCA PPFIBP2 ACER2 PDGFC SRGAP2 KTN1 IQGAP1 TXN2 GIPC1 HMOX1 SETX BLVRB ARB2A RAB1A RSF1 MMAB IFT43 ESYT2 NRG1 SRPK2 CD81 NR3C1 HIBCH GOLGA8B RPL18
GPX2 SNRNP200 MAP3K7CL WDR12 TACC1 DPYSL2 RTN3 MAP3K8 ANK3 TUFM MUC13 ITGB1 CXXC1 RPLP0 BAG3 MBD5 OPN3 LOC112694756 PLXNB2 SNF8 CDC42BPA NCKAP1 GPC6 NR2C2 FLNB
RERE TMSB10 ATG14 SEMA3B EIF5AL1 RPL37A FBXW4 ACTN4 KIF3B UQCRFS1 PHLDA3 ATP2A2 MYO1B TRIML2 FDXR KRT7 LMAN2 DAG1 ZNF235 DYNC1H1 SLC6A6 IPMK CA12 MGAT5 SOS1
UBE2D3 LDAH ZBTB21 EXOC3 EXOC6B SH3KBP1 CAPN2 CLIP1 CASK RPSA ASCC3 RHOQ SEC31A TACC2 IP6K2 ATXN7L1 ETF1 FBXO22 CBX3 WNT7B ADAM9 SRPRB ATXN10 ZNF217 DENND4C
ZFHX3 KRT81 KAT6B NCOA7 URB1 HDAC4 IRS1 METTL2A ARPC2 DIAPH2 TNFAIP2 GTF2H3 CSNK1A1 HEXA FNBP4 GNS EFR3A DSTYK JUP NOC2L RPLP2 RIN2 DGLUCY TMEM63B TMBIM6
GSTP1 MPRIP MAP2K6 AMBRA1 MTCL1 TRAM1 HEATR5A MDM4 CTNNB1 CYBA ARHGAP9 TLE5 KLHL20 WDR7 SQSTM1 PSMD8 SLC35G2 MECP2 CYFIP2 NME1 PHLPP2 TNFRSF10B PTMS PHPT1 TSPAN4
EPB41L1 PRP4K KDM5B PDGFD MYOF ANK2 PRNP MYCBP2 ANXA1 PPP2R1A PRRC2B DNAAF9 ALDH3A1 RSL1D1 NDUFAF6 DSTN CDC42BPB SMAP1 SLC31A1 KRT18 PAPPA RPS29 STAM2 PYGB PPFIBP1
NF1 TPCN1 NCOA1 NUP133 NAP1L1 SUPT3H UBA52 FNDC3B ZNFX1 MON2 TMED10 CBR1 GGA3 EEA1 ZER1 ABCC1 NFAT5 NRCAM ECHDC2 DST CCDC91 RPL15 RPL27A TLK1 NBEA
YBX3 DOCK7 ITFG1 CAP1 ATP6V1A GTF2I MSRB3 LRRC23 ARHGAP12 EIF3B BMPR2 SYNM VEZF1 KRT8 ABCC2 FAM13B PRKAR1B DTD1 RPS11 HERC1 UBE2G2 PRICKLE1 LGALS3BP EDA2R CALR
AKR1B10 RPL30 IGF1R SLC11A2 COQ8B SLC1A5 S100A6 CHORDC1 NIPA1 ALPK2 SOCS5 IGFBP3 ASTN2 LMBRD1 RPL35 AFF4 GPRIN3 SNRPE AP3B1 R3HDM2 SLC7A11 TP53I3 ATG7 MSRA ABLIM1
AHNAK2 TPI1 SBNO1 RPS6 CD63 DSG2 CCND3 ARL15 GFPT1 SLC33A2 MYADM ARHGAP35 SEL1L RPS27L TTC7A LPP ADNP PHF14 MDM2 EGFR MAVS TNFAIP8 PTPRS MYL6 AKR1B1
MYLK AGR2 NAMPT BCL2L1 ST3GAL5 PFKFB3 KLHL24 DSCAM TAPBP PPIB MLEC MARF1 ADAM17 TXNRD1 LMNA CDKL5 ANKS1A PTPN11 RPS20 RNF103-CHMP3 GRIN2B KRT4 ZC3HAV1 IDS MUC5AC
RBFOX3 RPS19 SRC ANXA11 SLC23A1 SMARCC2 EHMT1 DNPEP HDGF GOLGA3 ARSD MYO6 DHRS3 RSL24D1 VWA8 CLTC NEMF ITGB5 ENO1 RPS8 MAU2 MICAL3 AMIGO2 TNS3 HECW1
FBXL5 RPS27A FCHSD2 HEATR5B CYP24A1 SIL1 ZFC3H1 KRT19 DSPP RTN4 RPL19 HSP90AA1 RAB10 CHD9 ETV6 COMMD1 FLNA NEBL RDH11 NPAS2 TFPI TFPI2 SH3PXD2A PERP GALNT15
SLC35F5 HSPB1 STAG2 CNOT1 OSBPL10 NRP1 STK38 PTPN14 KANSL1 SYT1 NQO1 METTL8 RPS5 ACTN1 RPLP1 PROC ELF3 ZFAND3 FTL SMAD3 DPP8 ARHGAP15 ADAR TBK1 NOTCH3
LRP10 PDCD6IP TAX1BP1 S100A10 SLC7A5 TM7SF3 LRMDA TIGAR TKT HSPA5 VDAC2 MATN2 IARS2 TNRC18 ZBTB20 HMGXB3 CAVIN1 SDCBP GTF2A2 FASN CTSL RPS21 CIZ1 LCLAT1 TMEM135
AREG RORA CRTAC1 DNM2 EIF2AK3 RPL5 LPIN1 SESN2 UBOX5 COX4I1 CAPZA1 CACNA2D1 SLC48A1 MRTFA MAML2 PROCR KIAA1671 GTF2H1 GRIPAP1 HSD17B14 PHKB PALS2 SNX8 CLASP1 RNF145
RPS9 ALDH3B1 CNTNAP3 SYPL1 ITSN2 CEMIP2 SPECC1 RPL8 CMBL PRSS23 SLC3A2 STAT6 INPP4A FA2H F11R SYNE1 FBXO16 DAND5 BICC1 VPS8 NAV3 GPRC5A VPS13C VPS13D TMSB4X
CLU PRKCI VGLL4 SPTBN1 PLCD3 GPC1 RPL28 SCD PFN1 ABTB3 PALLD FKBP2 RPS3 VPS41 YARS1 JAK1 PHF3 PTPRJ RPS14 RPS2 GCNT3 COX6A1 CHST11 ATOSA S100A4
TULP4 CARS1 RPS6KC1 VCP ITGA2 PTPRM DDB2 CYB5B IMMP2L PTEN HMGA1 SNRPB UBL4A MSI2 MTDH UCP2 SLC2A6 WDFY1 UBE2H TSKU LITAF GAPDH GPR137 RBM10

Down-regulated or lower (499):
AAK1, ABCC3, ABI2, ADAMTS10, ADGRE5, AFF1, AFG2A, AKAP10, AKAP12, AKAP13, AKIRIN1, ALDH1A1, ALDH3A2, ALDH7A1, ALG8, ALKBH5, ANKAR, ANKFY1, ANKRD26, AOPEP, APBB2, ARHGAP1, ARHGAP26, ARID2, ARID4B,
ARMH3, ASAH1, ASH1L, ASPH, ASPM, ATAD2, ATE1, ATP1B3, BAIAP2L1, BASP1, BAZ1B, BBX, BDP1, BEND7, BIRC5, BLM, BMP6, BMPR1B, BPTF, BRCA1, BRF1, BRI3BP, BRIP1, BRWD1, BSG,
BTAF1, CACNA1D, CACNG8, CADM2, CBX5, CCDC57, CCNI, CD44, CDC25C, CDC27, CDCA2, CDK12, CDKAL1, CENPF, CENPP, CEP112, CEP350, CEP55, CERT1, CHD1, CHD4, CHPT1, CKAP4, CKS2, CLASP2,
CLIP2, CLSTN1, CLYBL, CNTN1, CNTNAP3B, CPEB4, CPLX2, CPT1A, CRK, CRTC3, CUL3, CUL4A, CUX1, DAPK1, DDX50, DENND1A, DENND5B, DHDDS, DIAPH3, DIP2B, DMXL2, DNA2, DOCK1, DOCK4, DTL,
EAPP, ECE1, ECT2, EDN1, EFNA5, EGLN1, EHBP1, EIF2AK2, EIF2S3, EIF4G3, ELL2, ELP4, EMP2, ENOSF1, ERC1, ERCC6L2, ERRFI1, ESCO2, ESF1, EVA1C, EZH2, FAF1, FAF2, FAM107B, FAM222B,
FANCA, FANCI, FBL, FBXO17, FDPS, FGB, FILIP1, FOSB, FOXP1, FRMD3, FUS, FZR1, GATAD2B, GCFC2, GDNF, GEN1, GGNBP2, GINS1, GLYR1, GMDS, GMPS, GNB1, GOLM1, GOSR1, GPATCH1,
GPATCH2L, GPATCH8, GPBP1, GRAMD1A, GRB2, GRID1, GTF2IRD1, GTF3C2, HACD2, HACD3, HDAC8, HDGFL3, HDLBP, HELLS, HGSNAT, HIP1, HIPK2, HMMR, HNRNPD, HNRNPL, HNRNPR, HNRNPUL1, HOOK3, HUWE1, IDE,
IGF2BP3, IGSF11, IL15, IL18, INVS, IQCB1, IRS2, JMJD1C, KANK1, KATNBL1, KDM1A, KIAA0232, KIAA1549, KIAA1958, KIF11, KIF18B, KIF20B, KIF21A, KIF4A, KIF5B, KLF6, KNL1, KNTC1, KPNA2, KPNB1,
KYNU, LAMB1, LARGE1, LARP4B, LDLR, LDLRAD4, LGALS12, LGR4, LLGL2, LMBR1, LPGAT1, LRP12, LRRFIP1, LRRK1, MACROD2, MAGI2, MAGI3, MAML3, MAP3K14, MAP4, MAP7, MAPK1, MAPK1IP1L, MAPK8, MAST2,
MASTL, MCM4, MCU, MED13, MED27, MEGF8, MELK, METTL16, MGLL, MIDN, MIS18BP1, MKI67, MKLN1, MLPH, MORF4L2, MPZL1, MTHFD1, MTUS1, MUC5B, MUSK, MYBBP1A, MYO18A, MYO19, MYO1E, NAP1L4,
NCAPD2, NCOA2, NCOA3, NCOA6, NCOR2, NEDD4, NFATC2IP, NFIA, NFIB, NHS, NHSL1, NINL, NOL9, NOP58, NOSTRIN, NPLOC4, NR6A1, NSD2, NT5C2, NTRK3, NUDT19, NUFIP2, NUMB, NUP107, NUP160,
NUP214, NUSAP1, NVL, OFD1, OPHN1, P3H4, P4HB, PAN3, PAPOLA, PAQR5, PARN, PBX3, PCDHB16, PCSK5, PCYOX1, PDE10A, PDE1C, PDE3A, PDE4D, PDE8A, PDIA3, PDLIM5, PDS5A, PDSS1, PER2,
PHC3, PHGDH, PHIP, PIAS1, PIGL, PIGU, PKP4, PLAUR, PLEKHA5, PMEPA1, PNISR, POC1B, POFUT1, POLA1, POLK, PON2, PPM1G, PPP1R12A, PPP1R9A, PPP2R5E, PPP3CA, PPP4R1, PRC1, PRICKLE2, PRKCA,
PRKCE, PRKD2, PRKDC, PRPF3, PRR11, PRRC2C, PSD3, PTGES3, PTGS2, PTK2, PTPRA, PUM2, PUM3, QRICH1, RABGAP1L, RAD18, RAD51B, RAI1, RANBP17, RAPH1, RASAL2, RBBP8, RBL1, RBM25, RBM6,
RBMS2, RCOR1, RDX, RECQL, RFWD3, RHOBTB1, RHPN2, RIC8B, RNASE12, RNASEH1, RNF216, ROBO1, RRP1B, RUFY2, SBF2, SCAI, SCN9A, SEC11A, SEMA3C, SEPTIN10, SEPTIN6, SEPTIN9, SERPINA2, SET, SETBP1,
SF3B1, SFPQ, SFXN1, SFXN5, SGCE, SGO2, SH3D19, SH3RF1, SHLD1, SHLD2, SHTN1, SIPA1L3, SKIL, SLC12A2, SLC22A3, SLC2A13, SLC2A3, SLC35F3, SLC38A1, SLC38A2, SLC39A11, SLC7A6, SMAD2, SMARCC1, SMC4,
SMC6, SMCHD1, SMG1, SMIM14, SMIM44, SMURF2, SNRNP70, SNX25, SOCS4, SPIDR, SPPL2A, SRBD1, SSH2, ST6GAL2, STAT5B, STK24, SVIL, TAF15, TANGO6, TAOK1, TBCA, TBL1X, TBX18, TCF7L2, TENT2,
TENT4B, TESC, TGOLN2, THOC1, THOC2, THRB, THSD7A, TIMP2, TM4SF20, TMED5, TMEM164, TMEM245, TMEM41B, TMEM65, TMPO, TNPO1, TNRC6A, TOP2A, TP53, TPR, TRIM27, TRIM37, TTC19, TTC28, TUBA1B,
TUBGCP5, UACA, UBA2, UBAC2, UBE2D2, UBE2E1, UBE2E2, UBE2K, UBE2Z, UBR2, UBR4, UBTF, UIMC1, UNC13A, URI1, USP32, USP33, USP48, UTP20, VAC14, VCAN, VMP1, VPS13A, VPS54, VRK1,
WDHD1, WDR20, WDR33, WDR44, WDR59, WDR62, WWOX, WWP1, WWTR1, XIAP, XPO1, XPO7, XRCC6, YAF2, YWHAZ, YY1, ZCCHC7, ZDHHC20, ZNF146, ZNF282, ZNF367, ZNF652, ZNF704, ZSWIM6
